Ursodiol
Homo sapiens, Enrichr library Proteomics Drug Atlas 2023

Set type: proteins whose abundance changes after treatment with a compound
Resource: https://www.nature.com/articles/s41587-022-01539-0

Up-regulated or higher (146):
- ACTA1 (actin alpha 1, skeletal muscle)
- ADGRF1 (adhesion G protein-coupled receptor F1)
- AKAP12 (A-kinase anchoring protein 12)
- ALG5 (ALG5 dolichyl-phosphate beta-glucosyltransferase)
- AMACR (alpha-methylacyl-CoA racemase)
- B2M (beta-2-microglobulin)
- BBS7 (Bardet-Biedl syndrome 7)
- BDH2 (3-hydroxybutyrate dehydrogenase 2)
- BOD1 (biorientation of chromosomes in cell division 1)
- BRK1 (BRICK1 subunit of SCAR/WAVE actin nucleating complex)
- CAV2 (caveolin 2)
- CCDC57 (coiled-coil domain containing 57)
- CCT3 (chaperonin containing TCP1 subunit 3)
- CD81 (CD81 molecule)
- CFD (complement factor D)
- CFL1 (cofilin 1)
- CKM (creatine kinase, M-type)
- CKS2 (CDC28 protein kinase regulatory subunit 2)
- CLTA (clathrin light chain A)
- CPOX (coproporphyrinogen oxidase)
- CRELD1 (CRELD disulfide isomerase 1)
- CRTC3 (CREB regulated transcription coactivator 3)
- DCAF12 (DDB1 and CUL4 associated factor 12)
- DOLK (dolichol kinase)
- EIF4EBP2 (eukaryotic translation initiation factor 4E binding protein 2)
- EPHA1 (EPH receptor A1)
- EVA1C (eva-1 homolog C)
- EZR (ezrin)
- FAM133A (family with sequence similarity 133 member A)
- FBLIM1 (filamin binding LIM protein 1)
- FDX1 (ferredoxin 1)
- FKBP1A (FKBP prolyl isomerase 1A)
- FKTN (fukutin)
- FLNA (filamin A)
- FRMPD3 (FERM and PDZ domain containing 3)
- FTL (ferritin light chain)
- GAPDH (glyceraldehyde-3-phosphate dehydrogenase)
- GSPT1 (G1 to S phase transition 1)
- GTF2A1 (general transcription factor IIA subunit 1)
- HAL (histidine ammonia-lyase)
- HINFP (histone H4 transcription factor)
- HNRNPK (heterogeneous nuclear ribonucleoprotein K)
- HNRNPL (heterogeneous nuclear ribonucleoprotein L)
- HNRNPU (heterogeneous nuclear ribonucleoprotein U)
- HSCB (HscB mitochondrial iron-sulfur cluster cochaperone)
- HSP90AA1 (heat shock protein 90 alpha family class A member 1)
- HSPA8 (heat shock protein family A (Hsp70) member 8)
- INHBA (inhibin subunit beta A)
- ITGA6 (integrin subunit alpha 6)
- JPT1 (Jupiter microtubule associated homolog 1)
- JPT2 (Jupiter microtubule associated homolog 2)
- JUND (JunD proto-oncogene, AP-1 transcription factor subunit)
- KCTD5 (potassium channel tetramerization domain containing 5)
- KMT2B (lysine methyltransferase 2B)
- LASP1 (LIM and SH3 protein 1)
- LRRC58 (leucine rich repeat containing 58)
- MADD (MAP kinase activating death domain)
- MCRIP1 (MAPK regulated corepressor interacting protein 1)
- MDH2 (malate dehydrogenase 2)
- MED29 (mediator complex subunit 29)
- MRPL30 (mitochondrial ribosomal protein L30)
- MSLN (mesothelin)
- MTAP (methylthioadenosine phosphorylase)
- MUC16 (mucin 16, cell surface associated)
- MXRA7 (matrix remodeling associated 7)
- MYH9 (myosin heavy chain 9)
- NONO (non-POU domain containing octamer binding)
- NUDC (nuclear distribution C, dynein complex regulator)
- ORC3 (origin recognition complex subunit 3)
- P2RX4 (purinergic receptor P2X 4)
- P4HA1 (prolyl 4-hydroxylase subunit alpha 1)
- PA2G4 (proliferation-associated 2G4)
- PARK7 (Parkinsonism associated deglycase)
- PDS5B (PDS5 cohesin associated factor B)
- PFN1 (profilin 1)
- PGAM4 (phosphoglycerate mutase family member 4)
- PIM1 (Pim-1 proto-oncogene, serine/threonine kinase)
- PIP (prolactin induced protein)
- PKM (pyruvate kinase M1/2)
- PLEC (plectin)
- POLE4 (DNA polymerase epsilon 4, accessory subunit)
- PPCDC (phosphopantothenoylcysteine decarboxylase)
- PPP3CB (protein phosphatase 3 catalytic subunit beta)
- PSMD2 (proteasome 26S subunit ubiquitin receptor, non-ATPase 2)
- RAB10 (RAB10, member RAS oncogene family)
- RALGAPA2 (Ral GTPase activating protein catalytic subunit alpha 2)
- RCN2 (reticulocalbin 2)
- RGS12 (regulator of G protein signaling 12)
- RNF7 (ring finger protein 7)
- RPF2 (ribosome production factor 2 homolog)
- RPL19 (ribosomal protein L19)
- RPL26 (ribosomal protein L26)
- RPL29 (ribosomal protein L29)
- RPL31 (ribosomal protein L31)
- RPL32 (ribosomal protein L32)
- RPL35A (ribosomal protein L35a)
- RPL7 (ribosomal protein L7)
- RPS10 (ribosomal protein S10)
- RPS16 (ribosomal protein S16)
- RPS23 (ribosomal protein S23)
- RPS7 (ribosomal protein S7)
- S100A16 (S100 calcium binding protein A16)
- SEPTIN4 (septin 4)
- SEPTIN9 (septin 9)
- SET (SET nuclear proto-oncogene)
- SF3A1 (splicing factor 3a subunit 1)
- SGMS1 (sphingomyelin synthase 1)
- SHMT2 (serine hydroxymethyltransferase 2)
- SLC16A1 (solute carrier family 16 member 1)
- SLC16A3 (solute carrier family 16 member 3)
- SLC39A11 (solute carrier family 39 member 11)
- SPTAN1 (spectrin alpha, non-erythrocytic 1)
- SRP9 (signal recognition particle 9)
- SRSF4 (serine and arginine rich splicing factor 4)
- STIP1 (stress induced phosphoprotein 1)
- STMN1 (stathmin 1)
- SUMO2 (small ubiquitin like modifier 2)
- TACSTD2 (tumor associated calcium signal transducer 2)
- TBL1XR1 (TBL1X/Y related 1)
- TEN1 (TEN1 subunit of CST complex)
- THRAP3 (thyroid hormone receptor associated protein 3)
- TIMM8A (translocase of inner mitochondrial membrane 8A)
- TMED2 (transmembrane p24 trafficking protein 2)
- TMEM14C (transmembrane protein 14C)
- TMEM175 (transmembrane protein 175)
- TNFRSF10D (TNF receptor superfamily member 10d)
- TOMM5 (translocase of outer mitochondrial membrane 5)
- TPM4 (tropomyosin 4)
- TRAP1 (TNF receptor associated protein 1)
- TRIM28 (tripartite motif containing 28)
- TSN (translin)
- TSPAN9 (tetraspanin 9)
- TTLL4 (tubulin tyrosine ligase like 4)
- TUFT1 (tuftelin 1)
- UBA1 (ubiquitin like modifier activating enzyme 1)
- UBC (ubiquitin C)
- VMP1 (vacuole membrane protein 1)
- WNT10B (Wnt family member 10B)
- YWHAB (tyrosine 3-monooxygenase/tryptophan 5-monooxygenase activation protein beta)
- ZCCHC24 (zinc finger CCHC-type containing 24)
- ZFP37 (ZFP37 zinc finger protein)
- ZNF175 (zinc finger protein 175)
- ZNF430 (zinc finger protein 430)
- ZNF503 (zinc finger protein 503)
- ZNF584 (zinc finger protein 584)
- ZZEF1 (zinc finger ZZ-type and EF-hand domain containing 1)

Down-regulated or lower (147):
- FAM199X (family with sequence similarity 199, X-linked)
- CBY1 (chibby 1, beta catenin antagonist)
- TMEM9 (transmembrane protein 9)
- SPPL3 (signal peptide peptidase like 3)
- CYP4V2 (cytochrome P450 family 4 subfamily V member 2)
- SH2B3 (SH2B adaptor protein 3)
- PEX13 (peroxisomal biogenesis factor 13)
- PLEKHB2 (pleckstrin homology domain containing B2)
- DUS4L (dihydrouridine synthase 4 like)
- UBE2F (ubiquitin conjugating enzyme E2 F (putative))
- ZBED2 (zinc finger BED-type containing 2)
- ADCK1 (aarF domain containing kinase 1)
- RAB6D (RAB6D, member RAS oncogene family)
- MAP1LC3B2 (microtubule associated protein 1 light chain 3 beta 2)
- MPDU1 (mannose-P-dolichol utilization defect 1)
- ST6GALNAC4 (ST6 N-acetylgalactosaminide alpha-2,6-sialyltransferase 4)
- TMEM40 (transmembrane protein 40)
- RHBDF1 (rhomboid 5 homolog 1)
- SUCO (SUN domain containing ossification factor)
- BAZ2B (bromodomain adjacent to zinc finger domain 2B)
- MYH3 (myosin heavy chain 3)
- ZC3H12C (zinc finger CCCH-type containing 12C)
- KDELR1 (KDEL endoplasmic reticulum protein retention receptor 1)
- DEDD (death effector domain containing)
- KAT14 (lysine acetyltransferase 14)
- ZNF444 (zinc finger protein 444)
- PRKCH (protein kinase C eta)
- ZC3H14 (zinc finger CCCH-type containing 14)
- FAM241B (family with sequence similarity 241 member B)
- DIPK1B (divergent protein kinase domain 1B)
- ANAPC11 (anaphase promoting complex subunit 11)
- MFHAS1 (multifunctional ROCO family signaling regulator 1)
- ZNF729 (zinc finger protein 729)
- PLEKHG6 (pleckstrin homology and RhoGEF domain containing G6)
- CILP2 (cartilage intermediate layer protein 2)
- ABHD4 (abhydrolase domain containing 4, N-acyl phospholipase B)
- MYL3 (myosin light chain 3)
- ZNF566 (zinc finger protein 566)
- SCNN1A (sodium channel epithelial 1 subunit alpha)
- PREX1 (phosphatidylinositol-3,4,5-trisphosphate dependent Rac exchange factor 1)
- SLC38A9 (solute carrier family 38 member 9)
- LAMA3 (laminin subunit alpha 3)
- RASGRP2 (RAS guanyl releasing protein 2)
- PSMG3 (proteasome assembly chaperone 3)
- FN1 (fibronectin 1)
- MIEF2 (mitochondrial elongation factor 2)
- CNTLN (centlein)
- AFG1L (AFG1 like ATPase)
- RASSF8 (Ras association domain family member 8)
- MEST (mesoderm specific transcript)
- CREG1 (cellular repressor of E1A stimulated genes 1)
- CCDC90B (coiled-coil domain containing 90B)
- DXO (decapping exoribonuclease)
- TTYH2 (tweety family member 2)
- LYST (lysosomal trafficking regulator)
- ABHD13 (abhydrolase domain containing 13)
- N4BP3 (NEDD4 binding protein 3)
- SEMA3B (semaphorin 3B)
- CAPN15 (calpain 15)
- MARK4 (microtubule affinity regulating kinase 4)
- ST3GAL4 (ST3 beta-galactoside alpha-2,3-sialyltransferase 4)
- EEF2KMT (eukaryotic elongation factor 2 lysine methyltransferase)
- TOB1 (transducer of ERBB2, 1)
- GPANK1 (G-patch domain and ankyrin repeats 1)
- AUNIP (aurora kinase A and ninein interacting protein)
- IRS2 (insulin receptor substrate 2)
- SLC6A8 (solute carrier family 6 member 8)
- SEMA3F (semaphorin 3F)
- ZSWIM9 (zinc finger SWIM-type containing 9)
- TRIM68 (tripartite motif containing 68)
- RNF185 (ring finger protein 185)
- PAQR7 (progestin and adipoQ receptor family member 7)
- PIP5K1A (phosphatidylinositol-4-phosphate 5-kinase type 1 alpha)
- TNFRSF1A (TNF receptor superfamily member 1A)
- IMMP2L (inner mitochondrial membrane peptidase subunit 2)
- ARID3A (AT-rich interaction domain 3A)
- FAN1 (FANCD2 and FANCI associated nuclease 1)
- BEND7 (BEN domain containing 7)
- PCNX1 (pecanex 1)
- ALS2CL (ALS2 C-terminal like)
- FAM171A1 (family with sequence similarity 171 member A1)
- PIP5K1C (phosphatidylinositol-4-phosphate 5-kinase type 1 gamma)
- NEBL (nebulette)
- TYW2 (tRNA wybutosine-synthesizing protein 2)
- ALDH1L1 (aldehyde dehydrogenase 1 family member L1)
- RNFT2 (ring finger protein, transmembrane 2)
- TMTC2 (transmembrane O-mannosyltransferase targeting cadherins 2)
- TRPM7 (transient receptor potential cation channel subfamily M member 7)
- MYZAP (myocardial zonula adherens protein)
- PPP1R15B (protein phosphatase 1 regulatory subunit 15B)
- TLR3 (toll like receptor 3)
- PLEKHN1 (pleckstrin homology domain containing N1)
- ABCA7 (ATP binding cassette subfamily A member 7)
- SYNE1 (spectrin repeat containing nuclear envelope protein 1)
- WWC3 (WWC family member 3)
- CABLES1 (Cdk5 and Abl enzyme substrate 1)
- KRT222 (keratin 222)
- CISD3 (CDGSH iron sulfur domain 3)
- DPYSL2 (dihydropyrimidinase like 2)
- ESYT2 (extended synaptotagmin 2)
- PDE7A (phosphodiesterase 7A)
- ERMARD (ER membrane associated RNA degradation)
- LPIN1 (lipin 1)
- ZCCHC10 (zinc finger CCHC-type containing 10)
- RAD51D (RAD51 paralog D)
- ALG10B (ALG10 alpha-1,2-glucosyltransferase B)
- PPHLN1 (periphilin 1)
- TNFRSF21 (TNF receptor superfamily member 21)
- CARD8 (caspase recruitment domain family member 8)
- FAM20C (FAM20C golgi associated secretory pathway kinase)
- SRRD (SRR1 domain containing)
- SLC23A2 (solute carrier family 23 member 2)
- ZNF600 (zinc finger protein 600)
- TMEM260 (transmembrane protein 260)
- ZKSCAN2 (zinc finger with KRAB and SCAN domains 2)
- MBOAT2 (membrane bound glycerophospholipid O-acyltransferase 2)
- INPP5E (inositol polyphosphate-5-phosphatase E)
- ATP9A (ATPase phospholipid transporting 9A)
- DNAJC22 (DnaJ heat shock protein family (Hsp40) member C22)
- PITX1 (paired like homeodomain 1)
- MOSPD1 (motile sperm domain containing 1)
- SGCB (sarcoglycan beta)
- KDM4D (lysine demethylase 4D)
- ADGRV1 (adhesion G protein-coupled receptor V1)
- ERCC6L2 (ERCC excision repair 6 like 2)
- ENDOV (endonuclease V)
- CDC42EP2 (CDC42 effector protein 2)
- MPDZ (multiple PDZ domain crumbs cell polarity complex component)
- ABHD15 (abhydrolase domain containing 15)
- PAH (phenylalanine hydroxylase)
- TM7SF3 (transmembrane 7 superfamily member 3)
- CALD1 (caldesmon 1)
- AHI1 (Abelson helper integration site 1)
- BDP1 (BDP1 general transcription factor IIIB subunit)
- RPGR (retinitis pigmentosa GTPase regulator)
- AURKAIP1 (aurora kinase A interacting protein 1)
- OPHN1 (oligophrenin 1)
- SARAF (store-operated calcium entry associated regulatory factor)
- TTC3 (tetratricopeptide repeat domain 3)
- TPBG (trophoblast glycoprotein)
- TTYH3 (tweety family member 3)
- NBEA (neurobeachin)
- DSCAM (DS cell adhesion molecule)
- SPIN4 (spindlin family member 4)
- TMCO4 (transmembrane and coiled-coil domains 4)
- TMEM242 (transmembrane protein 242)
- TMEM41B (transmembrane protein 41B)
